Gene list: non-systemic juvenile idiopathic arthritis (sJIA) (subgroup-RF-polyarthritis) DOID-848 human GSE21521 sample 578
Species: Homo sapiens
Database: Enrichr library Disease Perturbations from GEO
Study: GSE21521
Set type: genes differentially expressed in disease samples or models against controls
Resource: http://www.ncbi.nlm.nih.gov/geo/

Up-regulated or higher (327):
ABCD2, ABLIM3, ACRBP, ADAM28, ADAMTS17, ADM, AKAP19, ALOX12, APOBEC3B, AQP9, ARHGAP18, ARHGAP6, ASAP2, ASH1L-AS1, ATL1, ATP2B1-AS1, BABAM2-AS1, BANK1, BCAT1, BCKDK, BCL7A, BEND2, BEST1, BEX3, BHLHE40,
BOD1L1, BTNL3, C21ORF116, C9orf72, CA2, CASP5, CAVIN2, CBLN3, CBR3, CCDC144BP, CCDC163, CCL3, CD1A, CD22, CD83, CLEC1B, CLU, CMTM2, CMTM5, CORO2B, CR1L, CR2, CSRNP1, CTTN, CXCL3,
CXCL8, CYP27A1, CYP4F3, DACT1, DAGLB, DEFA3, DGKH, DNM3, DSC1, DSP, DUSP1, DUSP4, DYSF, EBF1, EGF, EGLN3, EGR1, ELOVL7, ENDOD1, ENKUR, EREG, F13A1, FAM20A, FAM3B, FAM81B,
FAXDC2, FBLN5, FCER2, FCGR3B, FCHO2, FCRL1, FCRLA, FLJ32255, FLVCR2, FNBP1L, FOS, FOSB, FPR2, FST, G0S2, GADD45B, GASK1B, GBP4, GCOM1, GFI1B, GMPR, GNA15, GNAZ, GNG11, GP1BA,
GPM6A, GPR19, GRHL1, GRM3, GSDME, GUCY1A1, GUCY1B1, GZMH, H1-0, H1-2, H1-3, H2AC18, H2AC8, H2BC12, H2BC8, H3C10, HBEGF, HBG2, HDGFL3, HEXIM2, HGD, HLA-DPB2, HSPA6, HYMAI, ICAM1,
IFIT2, IFNG, IGHV2-70, IGHV5-78, IL1B, IL6, INTS9, IRS1, ITGA2B, JUN, JUNB, KHDRBS2, KIAA0087, KIF21A, KLF4, KMT2C, LILRA3, LINC00597, LINC00926, LINC01013, LINC01410, LINC02915, LIPH, LIX1, LOC100129917,
LOC100130458, LOC100130938, LOC100132356, LOC100289049, LOC100289251, LOC100506312, LOC100506314, LOC100506476, LOC100506935, LOC100506979, LOC100507025, LOC100507250, LOC100507281, LOC100507525, LOC100508342, LOC100509359, LOC100510224, LOC101929162, LOC348162, LOC613266, LOC644656, LOC645984, LOC728804, LOC730184, LPAR4,
LRP11, LTBP1, LUM, LYRM9, MACROD2, MAP3K7CL, MARCHF2, MARCHF3, MBNL1-AS1, MGAM, MGLL, MIAT, MILR1, MIR22HG, MMD, MMRN1, MOB3B, MS4A4A, MXD1, MXRA7, MYCT1, MYL4, MYL9, MYOT, NAMPT,
NAP1L5, NEXN, NFIL3, NFKBIA, NFKBIZ, NIBAN3, NLRP3, NR4A2, NRG1, NRGN, NRN1, NSMCE3, NTNG2, OASL, ODAD4, OR7D2, OSM, P2RY12, PALLD, PALM2AKAP2, PBX1, PCDH9, PCED1B, PDGFRB, PDLIM1,
PEAR1, PF4, PF4V1, PIM3, PKIG, PLEKHG1, PLOD2, PLPP5, PLS3, PPBP, PPP1R15A, PRKAR2B, PROK2, PROS1, PSD3, PSMA8, PTGS2, PTPN20, PTPRK, RAB30, RAB38, RALGPS2, RAP2C, RCAN2, RGS1,
RHOBTB1, RNF157-AS1, RNF182, RNF19B, RPRM, RPS26, SAMD9L, SAMSN1, SCGB1C1, SCN3A, SCO2, SDC4, SELENOM, SELP, SEPTIN5, SERPING1, SETBP1, SGCE, SH3BGRL2, SLC12A7, SLC24A3, SLC2A14, SLC2A3, SNORA28, SNORD104,
SOCS3, SPARC, SPATA20, SRSF6, ST8SIA1, STAP1, STEAP1B, STEAP4, STON2, SUCNR1, SULF2, SULT1B1, SUSD4, SWAP70, SYTL4, TBCK, TCL1A, TDRP, THBS1, TLCD4, TLE4, TMC4, TMEM121B, TMEM140, TMEM200A,
TMEM255B, TMEM45A, TNFRSF13C, TNFSF4, TOB1-AS1, TRAPPC3L, TRBV27, TRBV7-8, TREML1, TRIM58, TSIX, TSPAN33, TSPYL5, TTC7B, TUBB1, TWIST1, VANGL2, VEPH1, VPREB3, WASF1, WASF3, XIST, XK, ZBTB24, ZFP36,
ZMYND12, ZNRD2-DT

Down-regulated or lower (273):
ICAM4, ARL16, JCHAIN, SSPN, XCL2, RPS4Y1, TNFRSF17, ZBED8, NRBP2, STX8, IGHV3-48, FLJ12120, LOC100996286, IGKV1OR2-108, PRSS16, DNAJC28, PPARGC1A, CFH, IGKV3-20, NLRP7, LILRA4, LOC100287927, IGLV2-11, ITM2C, CLEC12B,
LGALS4, RXFP2, PRSS35, ZNF557, OLIG1, LOC100130872, NECTIN3, GUSBP5, PEX6, COL5A3, KRT2, TEKT4P2, PJVK, ZFP3, A2M-AS1, TIPE2, SCGB3A1, LOC642236, IFFO1, KIT, KLRC3, PRRG1, CTSW, MPZL2, ZNF597,
LOC100507100, LOC100505656, TMEM176A, LOC652493, COLQ, FDPSP2, FKBP5, COCH, LINC00685, SLC47A1, CLEC5A, LOC100288152, CUTALP, SCHIP1, TTC21B, SIRAL2, AMY1A, HLA-DRB3, ZNF284, BCORP1, CATSPER2, DCANP1, TXLNGY, MCC, ZNF436,
IGHG1, CUX2, SLC22A16, BATF3, AP5S1, GUCY2D, TXNDC5, CXCR3, SPON2, GZMK, RTN1, IGK, ANKDD1A, NID1, SHCBP1, CDK4, SIGLEC17P, TRDV3, ZNRF3, SEC11C, SLPI, LTF, MIR181A2HG, CMC1, LAMP5,
ZNF426, ZNF529-AS1, IL18, LOC100510678, GSTP1, GGTLC1, COX17, UTY, ZDBF2, LOC100505608, SHPK, ANKZF1, LOC100128868, SPRY2, ADA, PALD1, IGHV4-31, PSMB1, PDXDC2P, MDS2, EVA1C, LOC100506266, LRRN3, LOC100510495, SHISA2,
DNASE1L3, CLEC4C, ZBTB25, TTTY10, IL23R, LIAS, ARF2P, ZNF155, IGKC, ST20, BUB1B, NANOG, FAM224B, ZNF589, GTSF1, SMDT1, NLRP2, KLRC1, ZNF14, PRICKLE2, LIAT1, HP, BMPR1A, EIF1AY, CFD,
LDHC, SLC35D3, CLEC4E, TYMS, RAVER2, ALDH1A1, SLFN13, DSEL, PLAAT3, MIR646HG, ZBTB6, LOC101928307, LINC00996, KDM5D, LOC100287401, HOXB2, IGHG2, GOLGA8B, UCK2, CLHC1, TMEM208, KLRG1, GLDC, B3GALT2, ABCF3,
TNFRSF21, BEX5, MS4A14, CCDC146, NCR3, IGHV1-69, LDB2, HCG27, ZBTB16, ARFIP2, ZNF786, COL24A1, LOC100132057, CACNA2D3, LOC100506360, GAS6-AS1, IL18R1, ZDHHC11, HMMR, HBB, MAP3K15, GOLGA6L5P, PID1, PTX3, IGLV1-36,
IGLL3P, USP9Y, ZNF566, PDZD4, ZNF222, ANXA3, ZNF850, FAM30A, SMIM17, RMND1, HBD, ELOVL4, DDX3Y, HERC2P3, PRPF3, CDH2, SCT, MAGEA9B, POLR1C, HEATR9, LOC100131541, CFHR1, LOC100507397, XCL1, COG2,
HSD17B7P2, SPNS3, CD1C, P2RY14, IGKV4-1, PROM1, SPTSSB, SERPINF1, PTGDS, IGSF11, IL11RA, IGLV1-44, KCNK5, TARP, LRRC36, CXCR6, SERTAD3, GPAT2, IGHG4, AKR1C3, TTTY15, SYCP2L, ADAMTS5, ZFP57, FREM3,
KCNA5, ALDH8A1, PGGHG, TDRD12, CYAT1, ADIRF-AS1, CD160, IGLV2-23, RPH3A, VASH1, LOC101929718, C1orf54, NDN, DPM3, IL13RA1, IL18RAP, ARHGAP24, LOC100131993, TMEM138, LOC100233156, HLA-DPB1, WEE2-AS1, FLT3
